Organism: Homo sapiens
Source: Harmonizome dataset CMAP Signatures of Differentially Expressed Genes for Small Molecules
Set type: small molecule perturbation
Association: gene-small molecule associations by differential expression of gene following small molecule perturbation
Measurement: gene expression by microarray

Increased expression (98):
MAPK11, FADS3, SFXN3, FGFR4, WDTC1, RANBP3, SND1-IT1, KDM8, ZCCHC24, C22orf46P, GOSR2, TAF1, IL4R, PRKCB, POFUT1, ZNF609, RUFY3, UNC119, OLFML2B, AKAP12, AKR1B1, KMT5A, TUBA4B, TAPBP, AK2,
KIF13B, SYNGR1, KLHL22, MZF1, MRNIP, ARHGAP45, KIF3C, ZNF451, GJA4, IL17RA, ADD3, GFPT2, PYY, PROS1, ZNF573, SFI1, SLC4A4, CDK20, CLIC2, FOXP3, XYLT2, IFT140, PDLIM7, DUSP13B, SRPX,
MPDZ, MBOAT7, IFI35, GAD1, TCF3, MAST3, HSF1, DZIP3, LMF1, GFER, KIAA0485, SEMA3F, LOC730101, NREP, MUC3A, STS, ESRRA, TTC28, CCT6B, PLCH1, TRAIP, HAUS5, PILRB, SLC6A9, ANKEF1,
MXD4, INPP4A, TMEM120B, PRPH, MOCS1, ICOSLG, ZNF701, SPSB3, TANK, TLE2, BCKDHB, MYL5, VLDLR, CYP26A1, ATP11A, AKAP17A, SRC, PPFIBP1, CD40, PDE6D, CHST4, MAF, ZNF551

Decreased expression (98):
EYA2, PLEKHG6, CAMKMT, MAP9, DOCK1, ZCWPW1, EMSY, SMA4, ZNF516, KPTN, TRABD, XKR8, H4C4, LMBR1L, ST7, DGKD, MBNL3, ABHD18, FBRS, C2orf42, GARRE1, FAM53B, TIMM50, ZNF205, RABGGTA,
CISH, TEDC2, LIN7B, ZNHIT2, DYNC2I1, ZBTB3, OSGEP, PHLPP1, LRCH1, SIRT2, SUN2, ALKBH1, TRMU, MYO1E, PLD3, FURIN, GFOD2, ZNF480, NRSN2, CINP, TSPAN1, METTL25B, OR7E47P, ANKRD28, PCSK7,
SSBP3, VASH2, MFSD11, ABCC6, GAN, GPATCH3, RNF126P1, VPS39, CLUHP3, DDX31, IRF9, SGK1, C14orf132, TMEM209, AGO1, PNPLA6, SIRT6, FKBP10, CASC3, DCAF13, CHST11, TAF4B, TUBA4A, SIL1, TUBA3C,
DEAF1, TCTA, GRB7, KIZ, TRAF5, TRAPPC14, EPB41L5, BACE1, VWA1, PLCB3, RNF121, LY6G5C, CIRSR, CBR4, ZMAT5, ZBED8, GNA12, ZNF592, MUL1, CWC25, TMEM53, TCTN1, KLF11

Gene set: chenodeoxycholic acid-7433
